Organism: Homo sapiens
Source: Harmonizome dataset LINCS L1000 CMAP Signatures of Differentially Expressed Genes for Small Molecules
Set type: small molecule perturbation
Association: gene-small molecule associations by differential expression of gene following small molecule perturbation
Measurement: gene expression by L1000 assay

Increased expression (12):
CLU, CXCL8, HMOX1, KLF4, KRT13, MT1M, RELB, SLC1A4, SLC7A11, STAR, TIPARP, VSNL1

Decreased expression (6):
1060P11.3, C3, HEY1, MEIS2, NHERF1, PCNA

Set: BRD-K67808578_1391-0741_MCF7_6.0_h_10.0_um
